Gene list: NET1 KD human GSE26309 sample 464
Species: Homo sapiens
Database: Enrichr library Gene Perturbations from GEO
Study: GSE26309
Set type: genes differentially expressed after knockdown, knockout, mutation or overexpression of the named gene
Resource: http://www.ncbi.nlm.nih.gov/geo/

Up-regulated or higher (410):
ABHD10, ACADM, ADGRD2, AGGF1, AHCTF1, ALCAM, ALG12, ANK3, ANKRD11, ANKRD36, ANKRD36B, AP1AR, APOA2, ARMCX5, ASAP2, ASPM, ASS1, ATAD2B, ATF7IP2, ATG12, ATG2B, ATP13A3, ATP2B1, ATP8B1, BARD1,
BAX, BAZ1A, BBX, BCL11B, BET1, BLM, BMP2K, BMPR2, BORA, BPTF, BRCA2, BRCC3, BRIP1, BTAF1, C1GALT1, CAPRIN2, CBFB, CCDC15, CCDC177, CCDC47, CCNE2, CCNG2, CD46, CDC14B, CDC7,
CDH17, CDK1, CDK8, CEBPZ, CEMIP, CENPE, CENPI, CENPU, CEP170, CEP192, CEP290, CEP350, CHD1, CHM, CHRNA5, CKAP2, CLCN5, CLK4, CNTNAP2, CPVL, CRYBG3, CSNK1G1, CST4, CXADR, DAAM1,
DCAF16, DCLRE1A, DCLRE1C, DDIT3, DDIT4, DENND1B, DEPDC1, DHFR, DHX9, DIS3, DKFZP586I1420, DLGAP5, DMXL1, DNA2, DNAJB9, DNAJC3, DONSON, DSC2, EAF2, EDEM3, EIF1AX, EIF3A, ELOVL6, EML4, ENC1,
ENO3, ENOSF1, EOGT, EPHA4, EPRS1, EPS8, ERBIN, ESF1, EVX1, EXOC5, EZH2, F5, FAM169A, FAM3C, FANCI, FASTKD1, FBXL4, FBXO5, FGD6, FGF20, FLRT3, FRS2, FRYL, GGTLC2, GLT8D1,
GOLGA8H, GPRASP3, GPX2, GRTP1, GTF2H3, H4C3, HELLS, HERC2P9, HMGA2, HMGCS1, HOOK1, HPS5, HSD17B7, HSP90B1, HSPBAP1, HSPH1, IDI1, IFRD1, IFT81, IGHG2, IL6ST, ING3, INTS6, IQGAP1, IQGAP2,
ISL1, ITGA2, IVNS1ABP, KCNJ2, KDM6A, KIF11, KIF15, KIF18B, KIF5B, KLF13, KLF5, KMT5A, KNTC1, KPNA3, LARP4, LDAH, LGALS4, LIAS, LIFR, LIMS1, LINC00597, LIPG, LOC100510525, LOC730101, LPGAT1,
LPIN1, LRP6, LSM14B, LUC7L3, LYZ, MAP3K5, MAP3K8, MAPK6, MET, METAP2, MIOS, MIS18BP1, MMP1, MPHOSPH8, MPHOSPH9, MSH2, MTERF3, MUC13, NAA15, NBPF20, NCAPG, NCAPG2, NDC80, NEAT1, NECTIN3,
NEDD4, NEIL3, NEMF, NEMP1, NHLRC2, NKTR, NLK, NR1D2, NRIP1, NSMF, NSUN6, NUCB2, NUCKS1, NUP107, NUP58, NUSAP1, OXR1, PAK1IP1, PARPBP, PBK, PBLD, PCF11, PCYOX1, PDGFRA, PDZD8,
PDZK1IP1, PELI2, PEX1, PHACTR2, PI3, PIBF1, PIK3CB, PIK3R1, PIKFYVE, PIWIL1, PLA2G2A, PLCB4, PLEKHA1, PLPP3, PMS1, PNISR, POLI, PPAT, PPIG, PPP1R12A, PPP2R5A, PPP4R3A, PPWD1, PRKCG, PRPF40A,
PRRC2C, PSPC1, PTAFR, PUM2, R3HCC1L, RAD51AP1, RAD54B, RANBP2, RASGRP1, RBL1, RBM25, RBM41, RCBTB1, RECQL, REG1A, RESF1, RFC3, RFX7, RIOX2, RLIG1, RMI1, RP2, RRM2, RSF1, RSRC1,
RSRP1, SACS, SC5D, SCAF11, SCEL, SEC62, SECISBP2L, SF3B1, SGK3, SH3YL1, SHCBP1, SKA1, SKP2, SLC25A36, SLC26A2, SLC30A1, SLC7A10, SLC7A11, SLF2, SMAD5, SMC3, SMC5, SMCHD1, SMG1, SNAPC1,
SNCAIP, SORL1, SP1, SPAG9, SPDL1, SPEN, SPIN1, SPRYD7, SREK1, SREK1IP1, SSB, STAG1, STIL, STK4, STX16, SUZ12, SYTL2, TAF1B, TARBP1, TASOR, TBC1D4, TBC1D9, TCF15, TEAD1, TEFM,
TENM3, TFAM, TGDS, TGFBR3, TGS1, THAP9-AS1, THOC1, THOC2, THUMPD1, TIPRL, TMA16, TMC5, TMEM267, TMEM41B, TNPO1, TOP1, TOP2A, TPP2, TPPP, TPR, TRAPPC8, TRIM52, TRMT1L, TSPAN5, TTC3,
TUBGCP5, TVP23B, TWF1, TWSG1, U2SURP, UBE2J1, UBE2W, UBXN4, UFL1, UGCG, UPF2, USO1, USP1, USP25, USP47, USPL1, UVRAG, VPS13A, VPS54, VRK1, VTN, WASHC4, WASL, WBP4, WDHD1,
WDR43, WSB1, WWC2, XIST, XPA, XRCC2, ZBED8, ZBTB11, ZFR, ZFX, ZFY, ZKSCAN8, ZMYM2, ZMYM5, ZNF12, ZNF124, ZNF148, ZNF165, ZNF180, ZNF195, ZNF204P, ZNF22, ZNF223, ZNF227, ZNF271P,
ZNF302, ZNF350, ZNF37BP, ZNF430, ZNF562, ZNF638, ZNF652, ZNF654, ZNF91, ZWILCH

Down-regulated or lower (190):
A1CF, ABCA4, ACOX3, ACTBP9, AGMAT, AGR2, ALG3, ALPP, ANXA1, APOBEC3F, APOL6, B3GNT4, BAK1, BBS1, BCAS3, BTN3A2, C11orf68, C6orf15, CA11, CCL5, CCN1, CCND3, CDCP1, CDHR5, CDX1,
CILP, CITED2, CKB, CLDN15, CLIC3, COPG1, CORO2A, CST7, CSTA, CTSW, CYP2J2, DNAJB2, DPEP3, ELSPBP1, EPPK1, FADS3, FBXO46, FGF6, FOSL1, FOXH1, FSD1, FYCO1, GADD45G, GBP1, GLS2,
GMPR, GPX5, GRAMD2B, GYPC, H1-10, H2BC21, H3C6, HCP5, HEBP2, HGFAC, HOXB7, HSPB8, IFI44L, IFI6, IL11RA, IL20RA, IL24, INA, IRF7, IRF9, ITIH2, KCNN1, KIR2DL3, KLC2, KRT14,
KRT16, KRT17, KRT23, KRT5, KRT6A, KRT6B, KRT6C, KRT81, KRT8P12, KRTAP5-8, LAMP3, LCN2, LGMN, LIN37, LINC00623, LMAN1L, LMCD1, LOC101929550, LRRC32, LYPLA2, MALL, MAP1B, MAP2K3, MAP3K12, MB,
MED31, MEP1A, MMP17, MTCH1, MTCL1, MX2, MYL7, NCF2, NEK11, NET1, NODAL, NPPB, OAS1, OAS2, OASL, OVGP1, OXT, PAGE4, PARP12, PBXIP1, PCDHB17P, PDE6B, PGAP2, PGLYRP4, PLAAT4,
PLAC1, PLAUR, PLOD3, PLXNA3, POMGNT1, POMZP3, PPP1R13L, PPP6R1, PRSS1, PRSS2, PRSS3, PRSS3P2, PSMB9, PTPRE, PTPRM, PXMP4, PYCARD, RENBP, RNF123, RNF39, RNFT2, RPH3AL, RUBCN, SELL, SERPINB2,
SERPINE1, SF3A2, SHFL, SIPA1, SKAP1, SLC22A14, SLC28A3, SLC2A10, SOX21, SP110, SPACA9, SPINK5, SPRR1A, SPRR1B, SPRR2B, SPRR3, STEAP1, SUOX, SYNE3, SYT2, TAC3, TBC1D10B, TBC1D2, TBX21, TERF2,
TMED3, TMEM8B, TMPRSS6, TRANK1, TSPAN1, TUBA4A, TUBG2, UBE2L6, UCP2, UGT1A4, UROS, WBP2, YBX2, ZNHIT2, ZYX
